# Methyl-Salicylate

Organism: Homo sapiens
Source: Enrichr library LINCS L1000 Chem Pert Consensus Sigs
Set type: genes differentially expressed after treatment with a drug or compound
Resource: https://maayanlab.cloud/sigcom-lincs/#/Download

Up-regulated or higher (245):
ABCA6, ABI1, ACAT2, ADGRF5, AK4, AKAP8L, ALDH1A2, ALDH7A1, ALG8, ANKRD1, ANO1, ANXA1, ANXA3, ARG1, ARHGAP32, ARHGEF3, ASAH1, ATF5, BAG2, BCHE, BDH2, BMP2, C2CD2, CARD10, CAV1,
CBX1, CCND3, CD9, CDH1, CDSN, CFLAR, CHIC2, CILP, CKAP4, CLDN10, CLIC5, CLSTN2, COCH, COL15A1, COL5A2, COL6A3, CRELD2, CRISPLD2, CSRP2, CTSE, CTTN, CXCL13, CXCL14, CXCL9, CYBRD1,
DCP2, DEGS1, DRAM1, DUSP2, DVL3, ECM1, EIF5B, ELK3, EMCN, ENAH, ERG28, ESR1, ESRP1, EVL, EXT1, F2RL1, FAP, FAR2, FBP1, FDPS, FGF13, FKBP1A, FMO2, FZD6, G0S2,
GALNT11, GBP2, GCA, GGCT, GLO1, GLUL, GNAS, GPNMB, GSAP, GSDME, GSTM3, GSTT1, HAL, HAT1, HILPDA, HIP1, HLA-DMA, HMG20B, HMGCS1, HOPX, HPGD, HSD17B11, HSPA2, ICA1, IDI1,
IDO1, IFITM1, IFNG, IFRD2, IGF1, IGF2BP3, ISOC1, ITM2A, IVNS1ABP, JADE3, JUND, KCTD14, KDM5B, KIT, KLHL23, KYNU, LAMA2, LAMA3, LAMC2, LGALS3, LHX6, LPP, LRRC17, LSS, LTBP2,
LYST, MAGEA12, MAGEA3, MAGEA6, MAP7, MAPK13, MEA1, MEIS1, MFAP4, MGLL, MICAL2, MMP10, MMP2, MN1, MNAT1, MRPL3, MSMO1, MTX2, MXI1, MXRA5, MYH10, MYO5C, NAV3, NCALD, NCK1,
NFIC, NFKBIB, NINL, NPC2, NREP, NRTN, NUPR1, OPTN, OSR2, OXTR, PAK1, PARVA, PARVB, PBX3, PDZD2, PHYH, PIP, PLA2G7, PLAAT4, PLAT, PLBD1, PLLP, PLSCR3, POLR2K, PPARG,
PPP1R3C, PPP1R9A, PRKCH, PTK2B, PXDN, QPCT, QPRT, R3HDM4, RAB38, RAB5C, RAMP1, RBP1, RCN1, REXO2, RGL1, RNF24, RPIA, RRAGD, SC5D, SCGB1D2, SCGB2A1, SCGB2A2, SCP2, SCPEP1, SFRP1,
SGPP1, SH3BGRL, SH3BGRL3, SLC1A4, SLC27A2, SLC34A2, SLC35F2, SLC37A4, SLC38A1, SLCO4A1, SLIT2, SMS, SNRPB, SNX10, SPOP, SPRR1A, SPRR1B, SPRY1, SQLE, SRD5A1, STIMATE, SULT1C2, TBC1D9, TBX2, TCFL5,
TCIM, TDG, TEX10, TFF1, TGFA, TGIF1, TGM2, TIMM22, TLK2, TMEM41B, TMEM45A, TPD52, TXNL4B, UBE3B, UCP2, VPS35, VWF, WLS, XK, ZBED2

Down-regulated or lower (248):
AHNAK2, AKAP7, AKR1B10, AKT1, ALDH3A1, ALOX5, ALOX5AP, AMOTL2, ANPEP, ARFGEF2, ASS1, ATP11B, B2M, BAG5, BCL11A, BEX1, BICC1, BIN1, BTBD3, BTG1, C3, CA12, CALML4, CAMK2N1, CANT1,
CASP1, CBLB, CCN1, CCN2, CCP110, CCR7, CD14, CDC42EP1, CDKN2C, CES2, CFB, CFD, CHI3L2, CHN2, CKAP2, CKB, CLCA1, CLDN4, CLU, CNOT4, COL2A1, COX5A, COX7A1, CPVL, CREB1,
CRIP2, CRK, CSNK1A1, CSTF2T, DAPK1, DCLK1, DCTN3, DCUN1D4, DDX3Y, DKK1, DLD, DNAJA3, DOCK10, DOK5, DSTN, DYNC1H1, EEF1A2, EIF1AY, ELP1, EML3, EPHX2, ETV1, F13A1, FCGBP, FGB,
FGFR1, FGG, FKBP11, FKBP14, FN1, FOCAD, FOXD1, FOXO1, GADD45B, GALC, GALT, GCLM, GFAP, GFPT1, GNAQ, GPC1, GPM6B, HAPLN1, HBB, HELLS, HLA-B, ID1, IFI44, IFI44L, IFIT1,
IGFBP2, IKBKE, IL11RA, IL13RA2, IMP3, IPO13, IRF7, JAG1, KAZN, KCNE4, KCNQ1, KCTD3, KDM5A, KDM5D, KLF2, KLF9, KRT10, KRT15, KRT7, KRT8, KRT81, LEF1, LGALS3BP, LGR5, LOX,
LRP8, LRPPRC, LSM5, LTF, LY75, LY86, MAGI2, MAN1C1, MAP2K5, MAP3K8, MARCKS, MDH2, MEIS2, MMP13, MPC2, MRPS16, MRPS2, MX1, MYBL1, MYL9, MYRF, NCOA3, NDUFB6, NDUFS4, NEFH,
NELL2, NFASC, NHERF1, NKX3-1, NMB, NNMT, NPR3, NPY, NPY1R, NRCAM, NUSAP1, OPN3, PACSIN3, PFN2, PGAM1, PGD, PLOD2, PLP1, PLP2, PLS3, PPL, PRPF8, PSAP, PSMB8, PTGES,
PTPRZ1, PTX3, PUF60, QKI, RB1, RBP4, RCBTB2, REC8, RHOA, RNASE1, RNF128, RPL26L1, RPS4Y1, RRM2, RRS1, RSL1D1, RTN1, RUBCNL, RUVBL1, SAMD9, SAMHD1, SCD5, SCRG1, SDC1, SEC23A,
SEC24C, SEMA3B, SEMA3C, SERPINE1, SLC25A6, SLC26A2, SLC39A14, SLC6A8, SMAD6, SMARCD3, SOX2, SOX9, SPIB, SPOCK1, SRGN, SST, STAB1, STC2, STMN2, STOML2, TBC1D31, TBXAS1, TCF7, TERT, TFPI2,
TGFBI, THBS1, TIAM1, TIMP2, TJP2, TLE4, TMSB15A, TMX2, TPM2, TRIM14, TSC22D1, TWIST1, TXNDC9, UCHL1, UGDH, UQCRC2, VEGFA, VEZF1, VSNL1, ZBTB38, ZBTB5, ZHX2, ZIC1
